# CRCGN017_MCF10A.TP53.M_24H:E23

Organism: Homo sapiens
Source: Harmonizome dataset Carcinogenome Chemical Perturbation Carcinogenicity Signatures
Set type: small molecule perturbation
Association: gene-small molecule perturbation associations by differential expression of gene following small molecule perturbation
Measurement: gene expression by L1000 assay

sodium (e)-4-hydroxy-3-((4-sulfonatonaphthalen-1-yl)diazenyl)naphthalene-1-sulfonate 35.06 um perturbation at 24 h in MCF10A.TP53.M (Carcinogenome)

Increased expression (8):
BZW2 POLE2 PHKA1 MNAT1 GNAI1 DENND2D PDLIM1 FBXO11

Decreased expression (19):
- NSDHL (NAD(P) dependent 3-beta-hydroxysteroid dehydrogenase NSDHL)
- OXA1L (OXA1L mitochondrial inner membrane insertase)
- PPP2R5E (protein phosphatase 2 regulatory subunit B'epsilon)
- FAM50A (family with sequence similarity 50 member A)
- IDH3G (isocitrate dehydrogenase (NAD(+)) 3 non-catalytic subunit gamma)
- CETN2 (centrin 2)
- APOBEC3F (apolipoprotein B mRNA editing enzyme catalytic subunit 3F)
- KRT14 (keratin 14)
- GDF15 (growth differentiation factor 15)
- NAA10 (N-alpha-acetyltransferase 10, NatA catalytic subunit)
- PIK3C2B (phosphatidylinositol-4-phosphate 3-kinase catalytic subunit type 2 beta)
- SSR4 (signal sequence receptor subunit 4)
- TKT (transketolase)
- FAM3A (FAM3 metabolism regulating signaling molecule A)
- GMPR2 (guanosine monophosphate reductase 2)
- TUBA4B (tubulin alpha 4b)
- BRCC3 (BRCA1/BRCA2-containing complex subunit 3)
- LDOC1 (LDOC1 regulator of NFKB signaling)
- ATP6AP1 (ATPase H+ transporting accessory protein 1)
